Gene list: CPC012 HCC515 6H-BRD-K98731749-10.0
Species: Homo sapiens
Database: Enrichr library LINCS L1000 Chem Pert
Set type: genes differentially expressed after treatment with a drug or compound
Resource: https://clue.io/

Up-regulated or higher (42):
- AASS (aminoadipate-semialdehyde synthase)
- ACKR4 (atypical chemokine receptor 4)
- ACTB (actin beta)
- ACTN2 (actinin alpha 2)
- ADCYAP1 (adenylate cyclase activating polypeptide 1)
- ANKRD36BP2 (ankyrin repeat domain 36B pseudogene 2)
- APEH (acylaminoacyl-peptide hydrolase)
- ARHGAP26 (Rho GTPase activating protein 26)
- ARHGEF3 (Rho guanine nucleotide exchange factor 3)
- ARSL (arylsulfatase L)
- ASMT (acetylserotonin O-methyltransferase)
- ATP2C1 (ATPase secretory pathway Ca2+ transporting 1)
- ATRAID (all-trans retinoic acid induced differentiation factor)
- C5 (complement C5)
- CASP6 (caspase 6)
- CDC14A (cell division cycle 14A)
- CDH3 (cadherin 3)
- CNNM3 (cyclin and CBS domain divalent metal cation transport mediator 3)
- COPZ2 (coat protein complex I subunit zeta 2)
- DIMT1 (DIM1 rRNA methyltransferase and ribosome maturation factor)
- DSP (desmoplakin)
- DUSP26 (dual specificity phosphatase 26)
- ELK4 (ETS transcription factor ELK4)
- FPGS (folylpolyglutamate synthase)
- HEXIM1 (HEXIM P-TEFb complex subunit 1)
- HLF (HLF transcription factor, PAR bZIP family member)
- HSD17B2 (hydroxysteroid 17-beta dehydrogenase 2)
- IKBKE (inhibitor of nuclear factor kappa B kinase subunit epsilon)
- LHFPL6 (LHFPL tetraspan subfamily member 6)
- LY75 (lymphocyte antigen 75)
- MAPKBP1 (mitogen-activated protein kinase binding protein 1)
- OTOF (otoferlin)
- PDPK1 (3-phosphoinositide dependent protein kinase 1)
- PLXDC1 (plexin domain containing 1)
- PTGDR (prostaglandin D2 receptor)
- PTMA (prothymosin alpha)
- RNASEH2A (ribonuclease H2 subunit A)
- SLC30A10 (solute carrier family 30 member 10)
- SLC38A6 (solute carrier family 38 member 6)
- SRGN (serglycin)
- TLX2 (T cell leukemia homeobox 2)
- WASHC3 (WASH complex subunit 3)

Down-regulated or lower (40):
ABCA6, AFF1, ALCAM, AOX1, APOE, ATP2B3, BBS7, BLNK, BLOC1S1, CACNA1I, CENPC, CXCL2, DHDDS, DYRK1A, EML3, EXOSC4, FAM120A, FKBP1A, FUBP1, GMFB, GRM5, HESX1, HLTF, IL13RA1, ING1,
ITCH, ITIH4, ITM2B, KCNK5, KPNB1, NPR2, NRF1, PARP2, PRKCI, PTPRA, RRP1B, TAF1D, TANC2, ULK2, XBP1
